Organism: Homo sapiens
Source: Enrichr library LINCS L1000 Chem Pert
Set type: genes differentially expressed after treatment with a drug or compound
Resource: https://clue.io/

Up-regulated or higher (88):
PIK3R3 RFC5 GCAT HSF4 GRN H2BC8 MPP3 PTGES UBQLN2 CACNA2D2 HTR3A LIMCH1 CPN2 GLI2 CNTN1 EXOSC10 ATG4A ZWINT CEP76 ADRB3 PLCE1 CTBS CLU PXMP2 KXD1
ECEL1 ZSWIM1 KCNK7 FBXO11 ZRSR2 DDT FBN1 DTL ARF4 PIGB PPARD FAM149B1 FGF8 EDNRA CAMK2B CTSB C1orf35 NQO2 ADD1 KCNK1 GNL3LP1 ASB9 FBXL6 CALM1 DMWD
ABHD6 HSPA13 ME2 ITGA2B CFAP68 LMO4 CEP68 CD44 BCLAF1 FAM50A CPD CCDC170 CDK10 CDK17 ZXDB GUCY1A1 IGSF9B ZNF93 CDHR1 RFC2 PROS1 TRIM13 ABCF1 ENSA ABCD3
MIA2 ZNF443 EPOR ARF6 PWP1 BNIP2 BMP10 ZSCAN5A CSPG5 COL8A2 ARIH1 LAMP5 HADHA

Down-regulated or lower (99):
- CEND1 (cell cycle exit and neuronal differentiation 1)
- WIPF2 (WAS/WASL interacting protein family member 2)
- IMPDH1 (inosine monophosphate dehydrogenase 1)
- DECR1 (2,4-dienoyl-CoA reductase 1)
- NOP14-AS1 (NOP14 antisense RNA 1)
- NT5DC2 (5'-nucleotidase domain containing 2)
- SATB1 (SATB homeobox 1)
- ERBB2 (erb-b2 receptor tyrosine kinase 2)
- ALDOC (aldolase, fructose-bisphosphate C)
- FGF18 (fibroblast growth factor 18)
- CAPN9 (calpain 9)
- LRRC41 (leucine rich repeat containing 41)
- ATP8B4 (ATPase phospholipid transporting 8B4 (putative))
- CLN3 (CLN3 lysosomal/endosomal transmembrane protein, battenin)
- ATP5PF (ATP synthase peripheral stalk subunit F6)
- AGA (aspartylglucosaminidase)
- CNOT4 (CCR4-NOT transcription complex subunit 4)
- COL4A6 (collagen type IV alpha 6 chain)
- ANO10 (anoctamin 10)
- CYCS (cytochrome c, somatic)
- DCAKD (dephospho-CoA kinase domain containing)
- LDHC (lactate dehydrogenase C)
- CENPN (centromere protein N)
- BMP2 (bone morphogenetic protein 2)
- RPS6 (ribosomal protein S6)
- QKI (QKI, KH domain containing RNA binding)
- APBB2 (amyloid beta precursor protein binding family B member 2)
- BCAR3 (BCAR3 adaptor protein, NSP family member)
- ENPP1 (ectonucleotide pyrophosphatase/phosphodiesterase 1)
- ASGR2 (asialoglycoprotein receptor 2)
- EPX (eosinophil peroxidase)
- ANKRD12 (ankyrin repeat domain 12)
- EIF4EBP1 (eukaryotic translation initiation factor 4E binding protein 1)
- CDC14A (cell division cycle 14A)
- ENTPD7 (ectonucleoside triphosphate diphosphohydrolase 7)
- COPB2 (coat protein complex I subunit beta 2)
- CIB2 (calcium and integrin binding family member 2)
- DPM3 (dolichyl-phosphate mannosyltransferase subunit 3, regulatory)
- TMEM109 (transmembrane protein 109)
- ITGB3BP (integrin subunit beta 3 binding protein)
- KRT84 (keratin 84)
- ERO1A (endoplasmic reticulum oxidoreductase 1 alpha)
- DUT (deoxyuridine triphosphatase)
- AMOTL2 (angiomotin like 2)
- B4GALT7 (beta-1,4-galactosyltransferase 7)
- GFI1B (growth factor independent 1B transcriptional repressor)
- HARS1 (histidyl-tRNA synthetase 1)
- WASF3 (WASP family member 3)
- EPS8L2 (EPS8 signaling adaptor L2)
- GRIN1 (glutamate ionotropic receptor NMDA type subunit 1)
- BTF3 (basic transcription factor 3)
- FST (follistatin)
- LBR (lamin B receptor)
- CNOT3 (CCR4-NOT transcription complex subunit 3)
- CDS2 (CDP-diacylglycerol synthase 2)
- CES3 (carboxylesterase 3)
- TOR1A (torsin family 1 member A)
- NIBAN1 (niban apoptosis regulator 1)
- CAPN3 (calpain 3)
- LARP1 (La ribonucleoprotein 1, translational regulator)
- CLEC5A (C-type lectin domain containing 5A)
- DPY19L1 (dpy-19 like C-mannosyltransferase 1)
- EP300 (EP300 lysine acetyltransferase)
- DOCK6 (dedicator of cytokinesis 6)
- GREM1 (gremlin 1, DAN family BMP antagonist)
- FASTKD5 (FASTK mitochondrial RNA regulator 5)
- FXYD3 (FXYD domain containing ion transport regulator 3)
- CD3G (CD3 gamma subunit of T-cell receptor complex)
- PLSCR1 (phospholipid scramblase 1)
- PDIA6 (protein disulfide isomerase family A member 6)
- GRB14 (growth factor receptor bound protein 14)
- APOE (apolipoprotein E)
- TOPBP1 (DNA topoisomerase II binding protein 1)
- FAM131B (family with sequence similarity 131 member B)
- BBLN (bublin coiled coil protein)
- CDK4 (cyclin dependent kinase 4)
- GPLD1 (glycosylphosphatidylinositol specific phospholipase D1)
- NENF (neudesin neurotrophic factor)
- ABCG1 (ATP binding cassette subfamily G member 1)
- LSR (lipolysis stimulated lipoprotein receptor)
- COLEC11 (collectin subfamily member 11)
- DHX9 (DExH-box helicase 9)
- ADCY1 (adenylate cyclase 1)
- ADAM5 (ADAM metallopeptidase domain 5 (pseudogene))
- ACTB (actin beta)
- KIF14 (kinesin family member 14)
- DUSP3 (dual specificity phosphatase 3)
- ASTN1 (astrotactin 1)
- CASKIN2 (CASK interacting protein 2)
- IGFBP2 (insulin like growth factor binding protein 2)
- FAM120A (family with sequence similarity 120 member A)
- ACOX1 (acyl-CoA oxidase 1)
- EVI5 (ecotropic viral integration site 5)
- BCL6 (BCL6 transcription repressor)
- ABCC3 (ATP binding cassette subfamily C member 3)
- GABBR1 (gamma-aminobutyric acid type B receptor subunit 1)
- CD81 (CD81 molecule)
- ADRB2 (adrenoceptor beta 2)
- MYL9 (myosin light chain 9)

Gene list: CPC006 MCF7 24H-gw 843682x-10.0
